Set: CPC007 HT29 24H-ncgc00183690-01-10.0
Species: Homo sapiens
Database: Enrichr library LINCS L1000 Chem Pert
Set type: genes differentially expressed after treatment with a drug or compound
Resource: https://clue.io/

Up-regulated or higher (76):
AASS, ACSBG1, ACTG1, ADCY2, ADH5, AK2, ALG12, ANKRD12, APEH, APOB, APOE, ARF4, ARHGAP25, ASRGL1, AVIL, BABAM2, BCR, BORCS6, C2CD5, C6orf47, CAPRIN1, CBLL1, CCL25, CCR9, CD81,
CDH3, CDHR1, CDK4, CDKN2A, CEP135, CEP76, CFAP68, CFH, CGGBP1, CLDN7, CLN3, CLN5, CPD, CPS1, CST8, DEPDC1, DUSP4, EDA, EDEM3, EP300, ERAP1, ERLIN1, FAM149B1, FDFT1, FOSL1,
GAP43, GAPDH, GOSR1, GPR22, GRID2, GYS1, HEMK1, HNF4A, HNF4G, IQSEC3, JPT2, JUN, KIF5C, KRT5, MAIP1, MVB12B, NOSIP, PCLAF, PROS1, PWP1, RAC2, RBM15B, RNPS1, SMC1A, TBC1D1,
TCERG1

Down-regulated or lower (33):
- AKR1C3 (aldo-keto reductase family 1 member C3)
- ANK1 (ankyrin 1)
- ATP5PF (ATP synthase peripheral stalk subunit F6)
- ATP6V0C (ATPase H+ transporting V0 subunit c)
- ATP6V1E1 (ATPase H+ transporting V1 subunit E1)
- AVEN (apoptosis and caspase activation inhibitor)
- C6orf62 (chromosome 6 open reading frame 62)
- CNOT4 (CCR4-NOT transcription complex subunit 4)
- DOCK9 (dedicator of cytokinesis 9)
- DPT (dermatopontin)
- FAM120A (family with sequence similarity 120 member A)
- FBN1 (fibrillin 1)
- GTF2E2 (general transcription factor IIE subunit 2)
- HCG4B (HLA complex group 4B)
- KLF3-AS1 (KLF3 antisense RNA 1)
- KRT8P12 (keratin 8 pseudogene 12)
- L1CAM (L1 cell adhesion molecule)
- LAMB4 (laminin subunit beta 4)
- LRFN4 (leucine rich repeat and fibronectin type III domain containing 4)
- MAPKAPK2 (MAPK activated protein kinase 2)
- NPR2 (natriuretic peptide receptor 2)
- NUP133 (nucleoporin 133)
- NUS1P3 (NUS1 pseudogene 3)
- OPRM1 (opioid receptor mu 1)
- PLCB3 (phospholipase C beta 3)
- POLG2 (DNA polymerase gamma 2, accessory subunit)
- PRKACA (protein kinase cAMP-activated catalytic subunit alpha)
- QTGAL (queuosine-tRNA galactosyltransferase)
- RECK (reversion inducing cysteine rich protein with kazal motifs)
- RREB1 (ras responsive element binding protein 1)
- SLC26A1 (solute carrier family 26 member 1)
- SNHG20 (small nucleolar RNA host gene 20)
- TMT1A (thiol methyltransferase 1A)
